Stabilization Counteracts Hmsc Articular GSE145019 2
Mus musculus, Enrichr library RNAseq Automatic GEO Signatures Mouse

Study: GSE145019
Set type: genes differentially expressed between conditions of a GEO RNA-seq study

Up-regulated or higher (250):
1110002E22Rik, 9530068E07Rik, Abcb10, Acaa2, Acadl, Acadm, Acadvl, Acp1, Alas2, Aldh1a1, Aldh4a1, Ampd1, Ano5, Apobec2, Apoe, Apol11b, Apoo, Arln, Asb10, Asb11, Asb14, Atp1a2, Atp5f1b, Atp5f1d, Atp5if1,
Atp5mf, Atp5mg, Atp5pd, Aurkaip1, Babam1, Bcam, Bcat2, C1qa, C1qb, C1ra, Ca2, Carhsp1, Cat, Ccndbp1, Cd52, Cd74, Cdkn2d, Cfh, Cfp, Chil3, Cisd1, Cops9, Cox5b, Cox6a1, Cox6c,
Creg1, Crip2, Cryab, Csrp3, Cst3, Ctla2a, Ctsd, Ctsl, Ctss, Ctxn3, Cybb, Cytl1, D8Ertd738e, Dbi, Dcun1d2, Dhrs7c, Dnlz, Dpt, E2f6, Ecm1, Ecrg4, Elane, Erdr1x, Fabp3, Fbl,
Fcgrt, Fdft1, Fitm1, Fmod, Gemin7, Gm10053, Gm10275, Gm13394, GM20388, Gm4631, Gm5641, Gmfg, Gpx3, Gpx4, Gstp2, Gypa, H2-Aa, H2-Ab1, H2-Q7, H2-T22, Hagh, Hba-a1, Hcfc1r1, Hjv, Hp,
Hspb8, Ifitm2, Ifitm6, Igfbp6, Igfn1, Ighg2b, Ighg2c, Ighg3, Irf3, Isca1, Itm2a, Jsrp1, Kxd1, Lamtor2, Lmod3, Lrg1, Lrrc20, Ltf, Lum, Ly6a, Ly6c1, Lynx1, Lyz2, Mb, Mfap5,
Mfge8, Mgst1, Mif, Mki67, Mmp8, Mpc1, Mpeg1, Mrpl12, Mrpl23-ps1, Mrpl24, Mrpl30, Mrpl51, Mrps21, Mrps33, Mtln, Mtres1, Mtrnr2l7, Mustn1, Mybpc1, Mybpc2, Myf6, Myh2, Myl1, Myl2, Myom1,
Myom2, Myoz1, Myoz2, Ncf1, Ndufa10, Ndufa13, Ndufa2, Ndufa5, Ndufb11, Ndufb3, Ndufb4c, Ndufs5, Nol3, Npc2, Nsa2, Nudt9, Nupr1, Odc1, Pcna, Pdrg1, Pebp1, Pla2g12a, Plaat3, Plp2, Plvap,
Pnp, Polr2f, Ppbp, Ppp1r14c, Prtn3, Psmb3, Ptges3l, Ramp1, RP24-560O24.2, Rpl11, Rpl14, Rpl17, Rpl22l1, Rpl26, Rpl27-ps3, Rpl31-ps8, Rpl35, Rpp25l, Rps12-ps3, Rps15a, Rps3a1, Rps6, Rpsa, Rrp1, Rsl1d1,
S100a11, Samm50, Sbk2, Serpinb1a, Serpinf1, Sfr1, Sgca, Sgcg, Spp1, Slc2a4, Slfn4, Smim11, Smpx, Smtnl1, Snu13, Sod1, Sod3, Srl, Stab1, Stom, Tapbp, Tbca, Tcap, Timm23, Timp1,
Tmbim4, Tmem14c, Tmem176b, Tmem233, Tmem37, Tmem38a, Tmem52, Tmod1, Tnni2, Tomm22, Tomm5, Tomm7, Tpm1, Trafd1, Trim72, Tspan8, Txn2, Tyrobp, Ube2l6, Ube2v1, Uqcrh, Uqcrq, Use1, Vgll2, Vsir

Down-regulated or lower (250):
Gm4859, Gm42845, Gm12901, Gm3375, Itgb1, Gm35013, Nr2f2, Cltc, Gm14857, Ddx3x, Gm11814, Gm11675, Gm8648, Map1b, Ext1, Gm7158, Dpysl2, RP24-351P7.2, Gm8392, Ptges3-ps, Gm6500, Gm5884, Cnot1, Tcp1-ps1, Thbs1,
Rpl7a-ps12, Rbx1-ps, Gm13771, Ywhaq, Gm18848, Gm28036, Gm15725, Gm15653, Gm29610, Gm15732, Rpl31-ps4, Xpo1, Top2b, Flna, Rpl10a-ps2, Spata20, Gm6749, Gm12906, Kdm5c, Taf9-ps, Nutf2-ps2, Gm11875, Gm7816, Gm7146, Neto1,
Sfrp1, Ttc3, Gm17383, Fbn1, Lrp1, Rpl12-ps2, Gm11703, Gm12124, Birc6, Gm16394, Qki, Gm10241, Gm13194, Kmt2d, Gm7206, Chd3, Matr3, Eif3s6-ps2, H2-T25, RP23-419K14.11, Ncoa4-ps, Tnc, Ccnd1, Gm8952, Setd5,
Gm13904, Gm5537, App, Marcks, Gm15429, Cd81, Eef1a1, Cpeb2, Gm7424, Sf3b1, Dync1h1, Gm2962, Gm3851, Vcl, Myh9, Igfbp7, Gm6542, Gm13148, Gm15163, Gm8296, Gm14776, Ywhaz, Pgam1-ps2, Gm13231, Ltbp1,
RP23-157N11.6, Ogt, Gm14892, Gm7565, Rpl19-ps1, Gm5870, Gm4835, Gm12643, Gm8019, Gm5915, Sacs, Dst, Ahnak, Gm7334, Gm13500, Septin11, Morf4l2, Dlg1, Krt5, Usp34, Zbed6, Gm9083, Gm4887, Gm12912, Fscn1,
Gm15937, Gm12807, Gm7308, Gm17511, Gm9687, Myof, Col1a2, Gm5210, Gm8399, Gm10156, Gm2058, Col12a1, Mrip-ps, Actg1, Gm13597, Cav1, Scg2, Huwe1, Gm10224, Gm2223, AC139131.1, Maged2, Stt3a, Tnpo1, Bnip3l-ps,
Fn1, Gm9278, RP23-144N15.3, Rbpj-ps3, Vim, Gm5643, Rpl34-ps2, Gm12461, Gm16439, Psenen-ps, Gm16200, Hnrnpa1, Gm14117, Gm27018, Gm16345, Rps3a3, Gm12340, Gm8292, Gm12608, Tmsb4x, Gm5835, Gm42569, Picalm, Gm9023, H2af-ps2,
Smg1, Pakap, Gm8185, Trio, Gm9436, Gm14676, Actn1, Gm37486, Rpl7-ps8, Col5a2, Gm13835, Gm7887, Gm6781, Macf1, Rab11b-ps2, Prrc2b, Prpf8, Gm12710, Ldha-ps, Gm18980, Gm2098, Gm27023, Gm9294, Gm14034, Gm17450,
Col1a1, Arf4, Lamc1, Notch2, Gm5422, Hif1a, Gm7312, Gm12183, Gm37348, RP23-397L11.5, Med13l, Gm17060, Gm11889, Gja1, Col7a1, Col5a1, Tln1, Maged1, Gm28594, Gm13410, Cdh11, Gm9791, Ftl1-ps2, Cited2, Copb2,
Hdac1-ps, Snrnp200, Gm13263, Gm12988, Gm28911, Gm14562, Gm17121, Gm14373, Mrc2, Gm15159, Gm4613, Gm6064, Ccn1, Gm2178, Erhrt-ps, Eif4g2, Plec, Gm29739, Pabpc1, Loxl1, Gm14017, Hdlbp, Sms-ps, Gstp-ps, Gm17222
